# Attenuated Muscle Necroptosis Dystrophic GSE134131 2

Organism: Mus musculus
Source: Enrichr library RNAseq Automatic GEO Signatures Mouse
Set type: genes differentially expressed between conditions of a GEO RNA-seq study

Up-regulated or higher (250):
Gm8864, Tfeb, Mlf2, Gm10288, Cpe, Gm5620, Rpl18a, Creg1, Gm28778, Rps3a3, Slc49a4, Katnb1, Lypla2, Myd88, Ttll11, Tarbp2, Dglucy, Gm8326, Gm9742, Abcd3, Plxnc1, Kif5a, Prl2c3, Slc25a4, Pam16l,
Pex16, Gm10819, Ppp1r2-ps4, Tmsb10b, Cgref1, Gatb, Scn8a, Cadm1, Vma12, Pitx3, Hnrnpa1l2-ps2, Nedd4l, Foxp4, Vti1b, Rps2-ps6, Pdcd5-ps, Hspa1l, Aup1, Gm20257, Camta2, Rgma, Gstp2, Jsrp1, Scamp3, Dalrd3,
Trmt112-ps2, Pusl1, Sulf2, Pycr2, Rnaset2a, Srxn1, Gm4735, Esd, Ap2m1, Plekha6, Kcnn4, Msln, Dynap, Lgals3, Sesn2, Eno3, Cend1, Pcdhgb2, Ssu72, Rxylt1, Esrra, Taf10, Ndufb10, Rpl15-ps6, Art3,
Gm4459, Nudt22, Rsu1, Bnc2, Sdccag8, Ankrd23, Ppp2r3d, Rpl35, Bri3, Gm12715, Alad, Glcci1, Mrpl52, Rnf123, Gm13772, Gm42855, Mapkap1, Pycr1, Lamtor1, Myo15b, Efnb2, Tlnrd1, Gm2058, Gnpda1, Prkag1,
Actg2, Gm7666, Cdc42ep3, Rsph3b, Gm28551, Cdk4, Drap1, Gpnmb, Ddt, Ano10, Pxylp1, Lemd1, Ctnna3, Tcea1-ps1, Tmem200c, Cpne2, Pik3r5, Rps6-ps4, S100a4, Rps10-ps2, Gm10327, Gm6254, Actg-ps1, Epb41l4b, Srpx,
Grip2, Mesd, Ak5, Gm5787, Higd1a, Zfp882, Uba52, Ctdnep1, Mpv17l2, Gm29808, Map7d1, Akt1s1, Fkrp, Bdh1, Cnksr1, Kdg4-ps1, Ubxn8, Nomo1, Chst12, Gm8399, Exosc4, Rps2-ps13, Gm2606, Rfx5, Il18,
Kitl, Hba-a1, Gm5643, Mmp2, Naxe, Gm9797, Sema3d, Them6, Eeig1, Tent2-ps1, Gde1, Cuedc2, Derl3, Dclk2, Txndc17, Il4i1, Ssna1, Gng12, Klk10, Hcfc1r1, Gm15501, Pyroxd1, Gm28035, Tmsb15a, Rpl23a-ps3,
Gm7985, Naglu, Acd, Mbd2, Nanp, Ccdc107, Plxna4, Gm7816, Gm11185, Gm10343, Pxdc1, Gm10273, Bcl2l1, Pcdhga1, Dynll2, B3gnt2, Slc41a2, Ddah2, Slc48a1, Hmox1, Get3, Arl3, Gm12583, Slit1, Gm1866,
Fdx2, Klf16, Vgll2, Fsbp, Mlkl, Dnpep, Naf1, 1600014C10Rik, GM20390, GM21967, Dmpk, Ctsd, Gm8730, Pcdhga11, Gm14586, Ube2e2, Sim2, Ccn2, Mapk13, Txndc2, Gm19680, AU041133, Scrn2, Gm5944, Gm6039,
Gm20431, Kcnab2, Plaur, Gm3650, Ier5, Dynlt1a, Gapdh-ps16, Miso1, Cited2, Mus81, Bmp2, GM11518, Gm6311, Nelfe, Mapk3, Gnl1, Fth1, Ctsb, Mbip, Prodh, Rbpj-ps3, Gm10156, Chi3l1, Zfp385b, Ndufs2

Down-regulated or lower (250):
1700088E04Rik, AC132444.6, Adamts2, Adcy7, Ahnak, Aim2, Akap9, Ankrd12, Ankrd16, Ap3s1-ps1, Appbp2, Arl5c, Arxes1, Atp6v0a1, Atp8a1, Atxn1, AW822252, Bard1, Bbs5, BC005561, Bcl9l, Bdp1, Bmp8a, Btf3l4, C8g,
Ccdc116, Ccdc30, Ccnl2, Ccnt2, Cd209c, Cdc7, Cdh5, Cenpl, Cep350, Cfap54, Cgnl1, Cpne5, Cpt1b, Cpxm1, Crtam, Crtc1, Csad, Ctdspl2, Ctf2, Dpp10, Dynlt1b, E030030I06Rik, E2f7, Egr1, Emsy,
Epm2aip1, Ercc6, Erdr1x, Esr1, Exph5, Fbxo48, Fstl1, Fzd4, Galnt16, Gatad2b, Gbp9, Gdap2, Gm12669, Gm13199, Gm13722, Gm14391, Gm14410, Gm14418, Gm14443, Gm14654, Gm15191, Gm15696, Gm17132, Gm18025, Gm20449,
Gm20479, Gm20517, Gm20521, GM20678, Gm20900, Gm21244, Gm21811, Gm21970, Gm2539, GM28285, Gm29666, Gm37102, Gm37515, Gm37601, Gm42715, Gm42927, Gm43498, Gm43960, Gm44984, Gm45038, Gm5822, Gm5931, Gm6483, Gm6741, Gm7336,
Gm8719, Gm9083, Gm9392, Gm9703, Gm9776, Golgb1, Gpr68, Grk4, Gxylt2, Hdgfl3, Heyl, Hivep1, Hjurp, Hmgcs1, Hoxc5, Il17b, Ino80, Ints6l, Itgb1bp1, Kcnb1, Kdm5d, Kdsr, Khdc4, Kif27, Kmt2d,
Knl1, Ksr1, Lcor, Lipg, Lrp2bp, Lrp8, Lrrcc1, Mapk1ip1, Mapk8ip3, Mcf2l, Mdm4, Mettl28, Mfsd8, Mterf1b, Mtf2, Mysm1, Napb, Nfat5, Nfkbiz, Nfxl1, Nin, Nktr, Nnat, Nol4l, Nrip2,
Obscn, Ogt, Pank3, Paox, Pcdhb11, Pde7b, Peg3, Pex11g, Pgap1, Pik3c2a, Pisd-ps2, Plagl2, Polr3f, Ppp1r2-ps2, Ppp4r1l-ps, Pkd2, Prkn, Prpf4b, Prune2, Pwwp2a, Rab20, Rad54b, Rad9b, Rbm12b1, Rbm4b,
Rbm5, Rep15, Rnf24, Rpgrip1, Rpl30-ps10, Rps12l1, Rps2-ps10, Rsrp1, Rttn, Sacs, Scp2-ps2, Sec16b, Sec31b, Sema3b, Sirt3, Ska2, Slc16a10, Slc25a27, Slc2a5, Slc7a7, Slco6c1, Slx4, Socs5, Socs7, Spaca6,
Spsb4, Stard4, Stk40, Syne2, Tasor, Tbc1d24, Tbl1xr1, Tcerg1l, Tgfb2, Tia1, Ticrr, Tlcd4, Tmem254, Tmem72, Tmem80, Tmt1a3, Tnfrsf18, Tra2a, Trpm2, Ttc14, Ttyh2, Ubn2, Utp14b, Uty, Uvssa,
Vldlr, Xrcc3, Zbed6, Zbtb20, Zc3h11a, Zc3h12a, Zc3h7a, Zfp1010, Zfp280c, Zfp397, Zfp445, Zfp451, Zfp488, Zfp593os, Zfp7, Zfp715, Zfp783, Zfp871, Zfp950, Zfp97, Zfyve16, Zim1, Zkscan3, Zmym5, Zscan26

Study: GSE134131
